Organism: Mus musculus
Source: Enrichr library TF Perturbations Followed by Expression
Set type: genes differentially expressed after knockdown, knockout, mutation or overexpression of the named gene
Resource: http://www.ncbi.nlm.nih.gov/geo/

Up-regulated or higher (144):
Abca1, Acot2, Adamts9, Adgrg6, Adgrl2, Ahnak, Akap12, Alkbh5, Ank2, Aplnr, Apold1, Arrdc4, B4galt1, Basp1, Col1a1, Col1a2, Col3a1, Col4a1, Col6a3, Cpa3, Crisp2, Dapk1, Dcaf6, Ddx3y, Dennd2b,
Dnm3os, Dpysl2, Eef1a1, Eef1b2, Elovl5, Fabp9, Fam229b, Fat1, Fbn2, Fhl1, Fhl5, Fli1, Foxp1, Fstl1, Gas1, Glul, Grb10, Gtsf1, Gsr, H19, H1f2, H2bc13, Hk2, Igf2, Itga6,
Itpripl2, Jag1, Jdp2, Kdelr2, Klf10, Klf9, Kmt2d, Lgals1, Lgr4, Lhfpl6, Lpp, Lrrc8a, Lsm14b, Mael, Maf, Mecom, Med13l, Med18, Mgp, Mitf, Mknk2, Mrtfb, Myadm, Myh9, Nek7,
Nfkbia, Notch2, Pan3, Parp12, Pdcd4, Pdcd5, Pdk4, Pf4, Piwil4, Ccn3, Prm1, Pros1, Prr13, Prss35, Pmp22, Rbm45, Rnf38, Rpl10, Rpl21, Rpl22l1, Rpl23, Rpl27a, Rpl28, Rpl35a, Rpl36a,
Rpl37a, Rpl38, Rpl9, Rplp1, Rplp2, Rps11, Rps14, Rps23, Rps24, Rps26, Rps27a, Rps28, Rps29, Rps7, Selenop, Sesn1, Sfrp2, Slc38a1, Slc38a2, Slc39a1, Smad1, Spa17, Sycp3, Syt4, Tacc1,
Tcf20, Tgfbr3, Thbs1, Tmsb4x, Tomm34, Tpt1, Tsc22d2, Txnip, Ubald2, Ubtf, Utrn, Vcl, Vim, Vwf, Wtap, Ythdc1, Ywhae, Zcchc24, Zscan26

Down-regulated or lower (393):
Anp32b, Tmx1, Rtn4, Upf3b, Msantd4, Lsm14a, Calm1, Srsf5, Matr3, Ppp4r2, Ndufb5, Hnrnpa0, F2rl1, Rbbp7, Laptm4a, Lrrc40, Eif3a, Sar1b, Uba3, Nedd4, Skp1, Col8a1, Slc25a4, Ppp1cc, Itm2a,
Akr1a1, Ppp1ca, Serbp1, OTX2-AS1, Cnbp, Dhx15, Hectd1, Fam204a, Tbc1d32, Casp7, Ddx17, Hnrnpu, Atp6v0c, Acat1, Kpna2, Ptma, Ddx3x, Med19, Purb, Dnajc12, Npm1, Snx2, Cdh2, P4hb, Paip2,
Dek, Septin7, Rab11a, Atp6v1d, Rbmxl1, Srsf1, Slc6a15, Atxn10, Qdpr, Ap3s1, Hacd1, Mpp4, Bex1, Glod4, Atp6v1a, Tceal9, Mreg, Rgs2, Pja2, Hnrnpa2b1, Tuba1a, Strn3, Cstf2t, Gpm6a, Gdi2,
Wsb1, Pfn2, Sfpq, Ipo7, Nme1, Bhlhb9, Hspd1, Ywhaz, Nsfl1c, Ddc, Nme2, Tpm4, Sorl1, Sec23a, Slc5a3, Sall1, Ccnl1, Ppia, Dnajc7, Pgk1, Armcx2, Nudcd2, Cdhr1, Kpna3, Atp5mc3,
Mat2a, Hnrnph2, Strap, Rpl4, Hmgn5, Scg2, Lrrtm2, H3f3a, Nae1, Hnrnpab, Esm1, Ik, Actr2, Anp32e, Sag, Fus, Vcp, Zbtb18, Ctcf, Nap1l1, Sumo2, Zranb2, Polr2g, Laptm4b, Mrpl39,
Pcna, Otx2, H2az1, Hmgb3, Hsd17b12, Ctbp1, Atp5f1a, Sptssa, Hif1a, Slc4a10, Extl2, Rap1b, C1d, Usp46, Cmpk1, Cfdp1, Efemp1, Ldha, Gch1, Hsp90aa1, Uqcrb, Hspa8, Spcs2, Nptn, Ywhaq,
Adnp, Irs1, Cdh11, Fubp3, Atp6v0d1, Glo1, Kif5c, Tma7, Mtpn, Neurod1, Bex2, Vbp1, Cdc42, Cd81, Psmd14, Oat, Parg, Morf4l1, Cntn1, Plekhb1, Hars1, Pgrmc1, Pde6c, Cct7, Ciao2a,
Actg1, Fth1, Abca4, Cct6a, Actr3, Slc35e3, Nrn1, Trappc2, Mdh2, Naa50, Set, Fem1b, Ndufv3, Lgalsl, Eif4a2, Rpl15, Gcsh, Smim13, Tor1aip2, Ezh2, Hspa5, Dmxl2, Chtop, Akirin1, Chgb,
Atp5mk, Ppa1, Hmgn1, Rps18, Hacd3, Cd164, Atp5pb, Csnk1a1, Cdkn1c, Ccnd2, Hdac2, Rheb, Arl1, Prom1, Tmem165, Egr1, Tuba1b, Tubb2b, Cks1b, Ran, Rhoq, Rwdd4a, Ywhab, Rab6a, Rnd3,
Fen1, Nbea, Snap25, Cat, Rbm3, Morf4l2, Csde1, Gnb3, Mettl9, Fam120aos, Psip1, Cplx4, Ptges3, Hnrnpk, Ppib, Cetn2, Trappc8, Nap1l4, Tcp1, Rpl7, Cacybp, Bnip3l, Zfand6, Cadm1, Nrep,
Armcx3, Metap2, Acat2, Hmgn3, Ndn, Impa1, Ube2e3, Eif3e, Srsf9, Nalf1, Uqcrc2, Rpl3, Rpl19, Cse1l, Tent5c, Golga7, Mmd, Rplp0, Prkar2b, Xist, Fkbp3, Scp2, Trim36, Apbb1, Tceal8,
Hsp90ab1, Ppp2r1a, Dnaja1, Ppp2ca, Hsp90b1, Luc7l3, Nap1l5, Ctnnb1, Cct2, Macroh2a1, Ednrb, Hnrnpa3, Dmd, Rpl13a, Atp6ap1, Eid2, Calm2, Odc1, Fos, Psmc6, Mxra7, Hprt1, Oaz1, G3bp2, Uba2,
Dnajc9, Pcnp, Ckb, Flnb, Slc17a6, Ddx5, Rab1a, Psmb4, Wdr7, Snx17, Dcaf13, Atp5pd, Ppa2, Srsf6, Snap47, Kctd12, Epc2, Dnajc8, Tspan3, Atp2b1, Hmgcs1, Elmod2, Ppp1cb, Vdac3, Mrfap1,
Bzw1, Rtn3, Cct5, Sumo1, Chordc1, Tra2a, En2, Tpi1, Ndufa1, Eef1g, Ufsp2, Pebp1, Srsf3, Slc25a3, Rps2, Gpbp1, Jmjd1c, Api5, Psmc2, Ube2e1, Gpat3, Atp6v0e2, Copb2, Dpysl3, Nlk,
Stmn1, Id4, Pcbp1, Fabp7, Rpl6, Emc2, Selenot, Tph1, Hax1, Pde6g, Clcn3, Vti1b, Xpo1, Ctnna1, Atp5f1b, Psma3, Pdcl, Tfdp1, Neurod4, Larp4, Capza1, Anxa5, Prdx1, Mdh1, Pbrm1,
Srsf10, Nup58, Vamp7, Zic5, Atp6ap2, Lrrc58, Tvp23b, Capza2, Saraf, Eif1, Klhl9, Rrm2, Bag1, Pabpc1, Nckap1, Eif3f, Ndufa9, Ndfip1

Set: NEUROD1 DEFICIENCY MOUSE GSE6030 CREEDSID GENE 639
Study: GSE6030
